Organism: Homo sapiens
Source: Enrichr library LINCS L1000 Chem Pert
Set type: genes differentially expressed after treatment with a drug or compound
Resource: https://clue.io/

Up-regulated or higher (23):
- AAK1 (AP2 associated kinase 1)
- ANKRA2 (ankyrin repeat family A member 2)
- CACNA1G (calcium voltage-gated channel subunit alpha1 G)
- CIB2 (calcium and integrin binding family member 2)
- CRELD2 (CRELD disulfide isomerase 2)
- CYP2A6 (cytochrome P450 family 2 subfamily A member 6)
- DNTTIP2 (deoxynucleotidyltransferase terminal interacting protein 2)
- DPY19L2P2 (DPY19L2 pseudogene 2)
- EIF4B (eukaryotic translation initiation factor 4B)
- IDUA (alpha-L-iduronidase)
- IL13RA1 (interleukin 13 receptor subunit alpha 1)
- LDLR (low density lipoprotein receptor)
- LSM14A (LSM14A mRNA processing body assembly factor)
- MAGEC3 (MAGE family member C3)
- MARS1 (methionyl-tRNA synthetase 1)
- NR2E1 (nuclear receptor subfamily 2 group E member 1)
- OR7C1 (olfactory receptor family 7 subfamily C member 1)
- PLEKHH3 (pleckstrin homology, MyTH4 and FERM domain containing H3)
- PLXNA1 (plexin A1)
- PRG4 (proteoglycan 4)
- RNF24 (ring finger protein 24)
- SASH3 (SAM and SH3 domain containing 3)
- TMEM144 (transmembrane protein 144)

Down-regulated or lower (25):
- RASGRF1 (Ras protein specific guanine nucleotide releasing factor 1)
- ZNF132 (zinc finger protein 132)
- COPZ1 (coat protein complex I subunit zeta 1)
- CACNA1I (calcium voltage-gated channel subunit alpha1 I)
- ADM (adrenomedullin)
- MTCL1 (microtubule crosslinking factor 1)
- TAF6 (TATA-box binding protein associated factor 6)
- GRK6 (G protein-coupled receptor kinase 6)
- AFM (afamin)
- DR1 (down-regulator of transcription 1)
- IGFBP1 (insulin like growth factor binding protein 1)
- RPAP1 (RNA polymerase II associated protein 1)
- ALPK1 (alpha kinase 1)
- NUBP2 (NUBP iron-sulfur cluster assembly factor 2, cytosolic)
- CYP2A7 (cytochrome P450 family 2 subfamily A member 7)
- PIGF (phosphatidylinositol glycan anchor biosynthesis class F)
- AHCYL2 (adenosylhomocysteinase like 2)
- ASIC2 (acid sensing ion channel subunit 2)
- CEBPE (CCAAT enhancer binding protein epsilon)
- ADAM17 (ADAM metallopeptidase domain 17)
- AGK (acylglycerol kinase)
- CALY (calcyon neuron specific vesicular protein)
- CENPE (centromere protein E)
- CAPRIN1 (cell cycle associated protein 1)
- FFAR2 (free fatty acid receptor 2)

Gene list: CPC019 A375 6H-BRD-K79459005-10.0
